Organism: Homo sapiens
Source: Harmonizome dataset LINCS L1000 CMAP Signatures of Differentially Expressed Genes for Small Molecules
Set type: small molecule perturbation
Association: gene-small molecule associations by differential expression of gene following small molecule perturbation
Measurement: gene expression by L1000 assay

Increased expression (191):
1060P11.3 ACKR3 ADAMDEC1 ADM ALDOC ARG2 ASNS ATF3 BCAM BCAT1 BNIP3 BNIP3L BRD4 BTG3 CA2 CA4 CACNA2D2 CAV1 CCN1 CCN2 CCNA1 CCR2 CD163 CD86 CDK17
CDKN1A CELF2 CEP15 CHAC1 CHI3L1 CHMP2B CHMP5 CITED2 CLIC5 CPE CRABP1 CRIM1 CSGALNACT2 CYRIA CYTIP DESI2 DIPK1A DNAJB2 DNMT3A DSC1 DUSP1 DUSP5 EFHD1 EGR1 EIF1AX
ENPP4 EPAS1 ETS1 FABP1 FHL2 FILIP1L FLNC FOS FOSB GADD45A GADD45B GCH1 GEM GIMAP6 GJA1 GLS GLUL GMPR GNA15 GPNMB H1-2 H2AC6 H2BC12 H2BC12L H2BC8
H3-3B HBEGF HEPH HIC2 HK2 HMOX1 HSPA13 HSPA2 ID2 IER5 IFNAR1 IFRD1 IL33R ISOC1 JAG1 JCHAIN JUN KCNK1 KCTD5 KLF10 KLF4 KLF6 KLHL7 KLK5 KLK6
KRT14 KRT23 KRT5 LAPTM5 LCP1 LYPD3 MAFF MAP2K1 MARCHF3 MEST MMP1 MMP10 MS4A12 MT1E MT1F MT1G MT1H MT1HL1 MT1M MT1X MYO1D NCF4 NDRG1 NFIL3 NRAS
NUP58 ODC1 PADI2 PAPSS2 PCK1 PCSK5 PDGFA PDLIM5 PDZD2 PIK3CA PLA2G4A PLCXD1 PLEKHB2 PLXNA2 PMAIP1 PPP1R15A PPP1R16B PPP2CB PPP2R5A PRKAR2B PSAT1 PTGDS PTGER4 PTN PTPRC
PUDP RAPGEF5 RGCC RGS1 RGS2 RHOB RNF11 RTN2 RYBP SAMSN1 SCGB1D2 SCGB2A1 SCGB2A2 SEC14L1 SFN SIK1 SLC30A1 SOCS2 SOX17 SQLE SRGN STK17B STX3 SUPV3L1 SWAP70
TES TFRC TIGAR TMEM158 TRIB3 TRIM36 TSC22D3 TSPAN7 TUFT1 TXNIP TXNRD1 UGT2B17 WIF1 WT1 XIST ZFP36L2

Decreased expression (200):
KCNMA1, TSEN2, SERPINB6, C1RL, COA3, SRPX, MAF, ATF6, IL6ST, GALE, BTN3A2, PCYOX1L, ESYT1, PRDX2, FABP7, VCAN, ABAT, SNF8, SNRNP25, ORMDL2, TNC, MCCC2, OXLD1, ABCC3, IMPDH2,
SLC37A4, SLC26A2, UGT2B28, N4BP2L2, FZD7, RBKS, C3, MAP1B, OPHN1, PAAF1, SVIL, DECR2, RFX5, ALDH3A2, HLA-DQA1, ASCC3, SMARCA1, LAMB1, RXYLT1, MANSC1, BEX3, LAMA4, MSRB2, ELOVL5, PRKCD,
UCP2, DKK1, TAF10, CSGALNACT1, CD74, PSMB9, LAMB2, LTBP3, HLA-DMA, WFDC2, MAP2K6, S100B, COL4A1, WDR6, SOX10, HLA-DPA1, FKBP10, PLAAT4, NDUFB11, RAD51C, MTHFD1, MRPL12, FLRT3, CPS1, ATP5PD,
PITX1, THTPA, SERPINE2, PTGES, SPARC, BCHE, AURKB, EPHA3, JADE2, MYH10, GSAP, NDUFAF3, HLA-DPB1, KRT18, KRT13, GANAB, RAB13, RPS11, ACTA2, HLA-DMB, PNKP, SERPINA3, STK39, COPS6, S100A11,
NQO2, NIPSNAP1, TBC1D16, METRN, VWA8, CDH19, PHKA1, RPL38, PYGL, ACP6, HMGA2, SPATA20, CBR3, NME4, DNM1, PAN2, COL4A2, RNASEH2A, SIGMAR1, KCNJ15, DECR1, STUB1, GAA, LRBA, LRP10,
NQO1, TAF1D, COL1A1, ROBO1, CEMIP2, ELOVL6, AKR1C3, BACE2, MCM3, MET, CPD, F12, COG4, ACTN1, CDK5RAP3, MGP, DALRD3, ST3GAL5, PLEKHA5, ALG6, HLA-C, SKIC2, G6PC3, BRCA1, KLHL9,
TRIOBP, SORD, NNT, HLA-DRB1, FBN2, RAD9A, QPCT, DCPS, PLSCR3, PLPP2, SNCA, TCN1, TRIP6, CDH2, KDELR3, KYNU, PDZRN3, TGM2, KCNN4, TNS3, GSTA4, COL3A1, ETFB, RNASET2, RFC5,
HACD1, SFRP1, PRAF2, ZBTB20, C6orf120, ATR, ACADVL, BBS1, PARP4, TRIM44, SEL1L3, NRP1, MVP, PGGHG, HLA-DRA, MIA, RPS5, ASB9, HLA-DQB1, DNPH1, SRSF1, POLD4, MAN2B1, ABCB6, CFB

Gene list: BRD-K84203638_4-[(1-methyl-2-oxo-1,2-dihydroquinolin-4-yl)oxy]-N-(4-methylpyridin-2-yl)butanamide_A375_24.0_h_10.0_um
